Mitoxantrone (dihydrochloride)_SW 1271
Homo sapiens, Harmonizome dataset Tahoe Therapeutics Tahoe 100M Perturbation Atlas

Mitoxantrone (dihydrochloride) perturbation in SW 1271 cell line (Tahoe Therapeutics)

Set type: drug perturbation
Association: gene-drug perturbation associations by differential expression of gene following drug perturbation
Measurement: gene expression by RNA-seq

Increased expression (100):
HMGA2, BIRC3, SMAD3, SDC4, LPP, FNDC3B, INTS6, FMNL2, CAPRIN2, PALM2AKAP2, ABTB2, SVIL, DCBLD2, KCNMA1, PBX3, BICD1, CDK6, PPFIBP1, SEMA3C, ASAP1, ETS1, IRAK2, SIK2, SKIL, BCAR3,
COL5A1, DYM, UMAD1, UGGT2, NAV3, IFRD1, FERMT2, MAMLD1, DERA, ARHGAP21, HIVEP2, PMEPA1, TASOR, AAGAB, RAP1A, GPR39, NSRP1, SMCHD1, PCNX4, DIP2B, ANXA2, ABCA5, PARD3B, TIPARP, BICC1,
ANXA4, ZC3H12C, FOS, CTDSPL, CEP112, ST3GAL6, KLF12, MYSM1, TRIO, VEGFC, RAPGEF6, PIAS2, MGLL, MAP3K20, PSMD12, EPC2, EFCAB13, ZFAT, LRRC28, LIPH, FBXL4, PRKACB, PCBP3, NPHP3, SCRN3,
NPAS2, DNM1L, LRRC1, RHBDD1, CEMIP, PRPF38A, ARTN, RAB18, FKBP5, LARP4B, SSX2IP, REL, PHKB, EPB41L4A, SOX9, ADGRG6, OGFRL1, MSRA, COMMD10, SLC4A7, RYBP, DOCK3, FGD4, WDR20, MCUB

Decreased expression (100):
- GAPDH (glyceraldehyde-3-phosphate dehydrogenase)
- VIM (vimentin)
- PTMA (prothymosin alpha)
- TMSB10 (thymosin beta 10)
- TPT1 (tumor protein, translationally-controlled 1)
- LDHA (lactate dehydrogenase A)
- TAF1D (TATA-box binding protein associated factor, RNA polymerase I subunit D)
- ZC3HAV1 (zinc finger CCCH-type containing, antiviral 1)
- RBM39 (RNA binding motif protein 39)
- RPLP1 (ribosomal protein lateral stalk subunit P1)
- GOLGA4 (golgin A4)
- YBX3 (Y-box binding protein 3)
- PKM (pyruvate kinase M1/2)
- RPL15 (ribosomal protein L15)
- HNRNPH1 (heterogeneous nuclear ribonucleoprotein H1)
- SMYD3 (SET and MYND domain containing 3)
- PABPC1 (poly(A) binding protein cytoplasmic 1)
- RPL23 (ribosomal protein L23)
- NAP1L1 (nucleosome assembly protein 1 like 1)
- CENPF (centromere protein F)
- TPX2 (TPX2 microtubule nucleation factor)
- HSP90AB1 (heat shock protein 90 alpha family class B member 1)
- GNAS (GNAS complex locus)
- ENO1 (enolase 1)
- RPS3 (ribosomal protein S3)
- RPS12 (ribosomal protein S12)
- PHF20 (PHD finger protein 20)
- PDE4D (phosphodiesterase 4D)
- ERC2 (ELKS/RAB6-interacting/CAST family member 2)
- HSP90AA1 (heat shock protein 90 alpha family class A member 1)
- RPS17 (ribosomal protein S17)
- PRRC2C (proline rich coiled-coil 2C)
- RPL37 (ribosomal protein L37)
- TOP2A (DNA topoisomerase II alpha)
- SETD5 (SET domain containing 5)
- NUP58 (nucleoporin 58)
- ANKRD12 (ankyrin repeat domain 12)
- CHD1 (chromodomain helicase DNA binding protein 1)
- NCOR1 (nuclear receptor corepressor 1)
- PNISR (PNN interacting serine and arginine rich protein)
- NDRG1 (N-myc downstream regulated 1)
- GBE1 (1,4-alpha-glucan branching enzyme 1)
- IGF2 (insulin like growth factor 2)
- RPL31 (ribosomal protein L31)
- RPL35A (ribosomal protein L35a)
- RDX (radixin)
- BASP1 (brain abundant membrane attached signal protein 1)
- RPL26 (ribosomal protein L26)
- NIPBL (NIPBL cohesin loading factor)
- RPL37A (ribosomal protein L37a)
- POLR2A (RNA polymerase II subunit A)
- ANKRD11 (ankyrin repeat domain 11)
- RPS13 (ribosomal protein S13)
- RBM25 (RNA binding motif protein 25)
- N4BP2L2 (NEDD4 binding protein 2 like 2)
- SPAG9 (sperm associated antigen 9)
- RPLP2 (ribosomal protein lateral stalk subunit P2)
- RPL12 (ribosomal protein L12)
- LRRFIP1 (LRR binding FLII interacting protein 1)
- B2M (beta-2-microglobulin)
- GOLGB1 (golgin B1)
- WSB1 (WD repeat and SOCS box containing 1)
- DDX46 (DEAD-box helicase 46)
- EIF1 (eukaryotic translation initiation factor 1)
- KIF5B (kinesin family member 5B)
- RPS20 (ribosomal protein S20)
- UBE2B (ubiquitin conjugating enzyme E2 B)
- RPS6 (ribosomal protein S6)
- ZNF207 (zinc finger protein 207)
- UACA (uveal autoantigen with coiled-coil domains and ankyrin repeats)
- LOC112694756 (uncharaterized LOC112694756)
- RB1CC1 (RB1 inducible coiled-coil 1)
- CALM1 (calmodulin 1)
- POTEF (POTE ankyrin domain family member F)
- SERPINE2 (serpin family E member 2)
- ARIH1 (ariadne RBR E3 ubiquitin protein ligase 1)
- NUCKS1 (nuclear casein kinase and cyclin dependent kinase substrate 1)
- RSRC2 (arginine and serine rich coiled-coil 2)
- IMMP2L (inner mitochondrial membrane peptidase subunit 2)
- RTN4 (reticulon 4)
- VDAC1 (voltage dependent anion channel 1)
- ENO2 (enolase 2)
- NKTR (natural killer cell triggering receptor)
- MATR3 (matrin 3)
- RAB7A (RAB7A, member RAS oncogene family)
- RPL9 (ribosomal protein L9)
- H3-3B (H3.3 histone B)
- RPLP0 (ribosomal protein lateral stalk subunit P0)
- MT2A (metallothionein 2A)
- HNRNPU (heterogeneous nuclear ribonucleoprotein U)
- AFF4 (ALF transcription elongation factor 4)
- BCAS3 (BCAS3 microtubule associated cell migration factor)
- RPL36 (ribosomal protein L36)
- EIF5B (eukaryotic translation initiation factor 5B)
- SLC25A37 (solute carrier family 25 member 37)
- ERC1 (ELKS/RAB6-interacting/CAST family member 1)
- S100A9 (S100 calcium binding protein A9)
- RPS23 (ribosomal protein S23)
- RPS8 (ribosomal protein S8)
- WAC (WW domain containing adaptor with coiled-coil)
